Organism: Mus musculus (genes given as human orthologs)
Source: Harmonizome dataset RummaGEO Gene Perturbation Signatures
Set type: gene perturbation
Association: gene-gene perturbation associations by differential expression of genes across RNA-seq samples from NCBI GEO
Measurement: gene expression by RNA-seq

Increased expression (98):
CLEC11A, DKK3, CA1, MFAP4, PPP1R1B, SDC3, DMKN, THBS4, SLC40A1, CFH, CILP2, PTGIS, RYBP, ZNHIT6, COL9A3, ANO1, CDA, KRT16, WIF1, UTS2R, CTSS, ERMAP, CYP2F1, GDF15, S1PR1,
CTSK, C1QB, PRSS23, CNMD, UACA, C1QTNF5, MMP13, ACP5, VIPR2, DIO2, CHAD, BGLAP, RGS5, SLC25A37, HMBS, MGP, PALMD, SPP1, MATN3, CYTL1, CHCHD10, COL12A1, PODNL1, ALPL, CTHRC1,
ERLN, MASP1, CFD, CFP, ARHGEF39, SGMS2, ANGPTL7, CLU, FIBIN, MDK, MAMDC2, COL8A1, CD5L, TSPAN33, SLC38A1, FAM180A, ANKH, LUM, EDIL3, CLEC3A, KERA, SPON2, MSMP, GALR2, RASGEF1B,
CTSE, PTN, CCN4, SGK3, TSPAN2, EFNA5, TRIM10, E2F4, HPGD, LGR5, CA2, RHCE, C1QA, COXFA4L2, TAGLN, KCNMA1, PRELP, THBS2, ECRG4, TMEM119, FMOD, SLURP1, CA3

Decreased expression (91):
- UGDH (UDP-glucose 6-dehydrogenase)
- LAMC1 (laminin subunit gamma 1)
- CCR1 (C-C motif chemokine receptor 1)
- PROCR (protein C receptor)
- IL1B (interleukin 1 beta)
- DPP4 (dipeptidyl peptidase 4)
- CD248 (CD248 molecule)
- MEGF10 (multiple EGF like domains 10)
- F2RL2 (coagulation factor II thrombin receptor like 2)
- DIRAS2 (DIRAS family GTPase 2)
- DBP (D-box binding PAR bZIP transcription factor)
- ARHGDIB (Rho GDP dissociation inhibitor beta)
- MMP8 (matrix metallopeptidase 8)
- PROK1 (prokineticin 1)
- PGLYRP1 (peptidoglycan recognition protein 1)
- CLEC5A (C-type lectin domain containing 5A)
- PRDM8 (PR/SET domain 8)
- LRRN4CL (LRRN4 C-terminal like)
- OLFML2A (olfactomedin like 2A)
- TMEFF2 (transmembrane protein with EGF like and two follistatin like domains 2)
- SULF2 (sulfatase 2)
- EHD2 (EH domain containing 2)
- VAMP5 (vesicle associated membrane protein 5)
- ACE (angiotensin I converting enzyme)
- LTF (lactotransferrin)
- LRRC17 (leucine rich repeat containing 17)
- PLA1A (phospholipase A1 member A)
- ENGASE (endo-beta-N-acetylglucosaminidase)
- G0S2 (G0/G1 switch 2)
- MEIOC (meiosis specific with coiled-coil domain)
- CYBB (cytochrome b-245 beta chain)
- SELL (selectin L)
- CD14 (CD14 molecule)
- TDRD6 (tudor domain containing 6)
- SLC7A11 (solute carrier family 7 member 11)
- FBN1 (fibrillin 1)
- CD300LF (CD300 molecule like family member f)
- ADAMTS12 (ADAM metallopeptidase with thrombospondin type 1 motif 12)
- CCER1 (coiled-coil glutamate rich protein 1)
- CPA3 (carboxypeptidase A3)
- S100A9 (S100 calcium binding protein A9)
- PF4 (platelet factor 4)
- DNAH5 (dynein axonemal heavy chain 5)
- GMFG (glia maturation factor gamma)
- SLC9A3 (solute carrier family 9 member A3)
- SCARA5 (scavenger receptor class A member 5)
- MPL (MPL proto-oncogene, thrombopoietin receptor)
- CLEC4E (C-type lectin domain family 4 member E)
- WNT11 (Wnt family member 11)
- ELANE (elastase, neutrophil expressed)
- EPX (eosinophil peroxidase)
- IL33R (interleukin 33 receptor)
- MCEMP1 (mast cell expressed membrane protein 1)
- FCN1 (ficolin 1)
- EFHD1 (EF-hand domain family member D1)
- COL18A1 (collagen type XVIII alpha 1 chain)
- HDC (histidine decarboxylase)
- IL1R2 (interleukin 1 receptor type 2)
- PCSK6 (proprotein convertase subtilisin/kexin type 6)
- EMILIN2 (elastin microfibril interfacer 2)
- CRLF1 (cytokine receptor like factor 1)
- ADAM8 (ADAM metallopeptidase domain 8)
- SQLE (squalene epoxidase)
- CORO7 (coronin 7)
- CWH43 (cell wall biogenesis 43 C-terminal homolog)
- ENO4 (enolase 4)
- SLC2A3 (solute carrier family 2 member 3)
- GPR161 (G protein-coupled receptor 161)
- ACOD1 (aconitate decarboxylase 1)
- BRINP3 (BMP/retinoic acid inducible neural specific 3)
- GP5 (glycoprotein V platelet)
- LCP1 (lymphocyte cytosolic protein 1)
- COL4A2 (collagen type IV alpha 2 chain)
- PYGL (glycogen phosphorylase L)
- NID1 (nidogen 1)
- C1QTNF1 (C1q and TNF related 1)
- CSF3R (colony stimulating factor 3 receptor)
- S100A8 (S100 calcium binding protein A8)
- INMT (indolethylamine N-methyltransferase)
- LCN2 (lipocalin 2)
- ALOX5AP (arachidonate 5-lipoxygenase activating protein)
- RAB32 (RAB32, member RAS oncogene family)
- MYO1F (myosin IF)
- SLC16A3 (solute carrier family 16 member 3)
- CD52 (CD52 molecule)
- PMFBP1 (polyamine modulated factor 1 binding protein 1)
- HAS1 (hyaluronan synthase 1)
- SMPD3 (sphingomyelin phosphodiesterase 3)
- PADI4 (peptidyl arginine deiminase 4)
- ILDR2 (immunoglobulin like domain containing receptor 2)
- IL36R (interleukin 36 receptor)

Set: GSE127970_2_v_0_ebf1_mouse
pas cells ebf1+/+ prx1+/cre âx80x93 wt replicate strain c57bl/6 bone marrow cd45 cd31 lin pdgfrî±+ sca1+ vs pas cells âx80x93 ebf1fl/fl prx1+/cre ko replicate strain c57bl/6 bone marrow cd45 cd31 lin pdgfrî±+ sca1+ (RummaGEO, )
Study: GSE127970
Link: https://rummageo.com/term-search?q=GSE127970
